Silenced gene: ZNF395
Species: Homo sapiens
Database: CM4AI KOLF21J CRISPRi Gene Perturbation Atlas, Harmonizome

Up-regulated genes (222):
ABCG8, ABTB1, ACSL5, ACTC1, ACY3, ADAD2, ADAMTS15, ADARB2, ADGRF5, ADO, ADRA2A, ALDOB, ALG10B, ALG3, ALOX15, ALOXE3, ALX4, ANKRD30BL, APOL3, AQP1, ARHGEF15, ASB17, ASF1A, ATP6V0D2, AVP,
BTAF1, BYSL, C11orf42, C11orf91, C19orf67, C3orf22, C5AR2, C8orf74, CALML6, CCDC185, CCDC187, CCDC9B, CCL27, CD200R1, CDC20B, CELA3A, CFHR4, CFP, CHMP2B, CHRNA5, CIROP, CPSF4L, CRYBB3, CRYGC, CSF1R,
CTXN2, CTXND2, CXorf49C, CYP24A1, CYSLTR1, DHX8, DIPK1C, DNAJC12, DNHD1, DSG3, EDAR, EPX, ERGIC1, ERICH5, ESD, FABP7, FBXO39, FKBP2, FNDC9, FOXP3, FXYD1, GABRD, GCGR, GCNT3, GDF10,
GFRA3, GLRA2, GLRA3, GLT8D2, GNAT3, GOLGA6B, GPANK1, GPAT2, GREB1L, HBA1, HIGD1C, HSPA1L, HTR6, IGSF10, IL17B, IL21R, INTS9, IRGM, ITGAD, ITPRID1, IZUMO3, JAG2, KCNA5, KCNK16, KDM1B,
LAMB3, LARGE1, LECT2, LGALS14, LHFPL7, LHX5, LMOD2, LOC107986837, LRCOL1, LRIT3, LRRN4CL, LY6K, MAGEA2, MAGIX, MAN1A2, MAS1, MCCC1, MPL, MPO, MSANTD1, MSX2, MTTP, MYH6, MYO1C, MYOZ2,
N4BP2L2, NCAPH2, NDP, NFATC2, NOXRED1, NRSN1, NSG2, NXPH4, OR14K1, OR1B1, OR52H1, OR52I2, OR6F1, OXGR1, PARP10, PDE6C, PDK4, PGPEP1L, PLCE1, PRDM1, PRDM2, PROP1, PRPH, PTGIR, PWWP2B,
RASA4, RASL10B, RASL12, RDH11, REELD1, RFPL3, RGL1, RGS11, RNF133, RNF225, RORC, RPE65, SAA4, SCIN, SCRG1, SERGEF, SERPIND1, SF3B5, SFXN3, SHISA8, SIRPB2, SLC10A5, SLC13A1, SLC22A6, SLC36A2,
SLC39A12, SLC9C2, SLPI, SMYD1, SOX1, SOX18, SP6, SPACA3, SPOUT1, SPSB3, SPTBN4, STOML3, SUGP1, SYNGR3, SYT8, SYTL2, TAS2R10, TAS2R42, TBC1D13, TEX13C, TEX26, TEX38, TEX48, TGFB3, THAP7,
TMEM229A, TRIM14, TRIM15, TRIM31, TRIM50, TTC24, TUBA3E, TXNRD3, TYR, UBE2U, UGT3A2, UMODL1, UNC45B, UNC79, WDR44, XPNPEP2, ZACN, ZC3H11C, ZCCHC12, ZEB1, ZNF366, ZNF835
